Gene set: CPC006 SW948 6H-BRD-A13195221-10.0
Species: Homo sapiens
Database: Enrichr library LINCS L1000 Chem Pert
Set type: genes differentially expressed after treatment with a drug or compound
Resource: https://clue.io/

Up-regulated or higher (63):
- ADRA1A (adrenoceptor alpha 1A)
- ADRA2A (adrenoceptor alpha 2A)
- AP1M2 (adaptor related protein complex 1 subunit mu 2)
- ASAP2 (ArfGAP with SH3 domain, ankyrin repeat and PH domain 2)
- BBS4 (Bardet-Biedl syndrome 4)
- CCHCR1 (coiled-coil alpha-helical rod protein 1)
- COCH (cochlin)
- COL4A3 (collagen type IV alpha 3 chain)
- COPS7B (COP9 signalosome subunit 7B)
- COPS8 (COP9 signalosome subunit 8)
- CSK (C-terminal Src kinase)
- DDX27 (DEAD-box helicase 27)
- DDX31 (DEAD-box helicase 31)
- DTNA (dystrobrevin alpha)
- EXT1 (exostosin glycosyltransferase 1)
- FBLN2 (fibulin 2)
- GNAT1 (G protein subunit alpha transducin 1)
- HBB (hemoglobin subunit beta)
- HDC (histidine decarboxylase)
- HTR3A (5-hydroxytryptamine receptor 3A)
- HTR5A (5-hydroxytryptamine receptor 5A)
- IGHM (immunoglobulin heavy constant mu)
- IL21R (interleukin 21 receptor)
- INVS (inversin)
- ITCH (itchy E3 ubiquitin protein ligase)
- ITGA2B (integrin subunit alpha 2b)
- ITGB1BP1 (integrin subunit beta 1 binding protein 1)
- KCNJ12 (potassium inwardly rectifying channel subfamily J member 12)
- KCNK5 (potassium two pore domain channel subfamily K member 5)
- KDM4A (lysine demethylase 4A)
- KDM4C (lysine demethylase 4C)
- MYO10 (myosin X)
- NEU2 (neuraminidase 2)
- NPAS2 (neuronal PAS domain protein 2)
- NR0B1 (nuclear receptor subfamily 0 group B member 1)
- NR3C1 (nuclear receptor subfamily 3 group C member 1)
- NRP1 (neuropilin 1)
- OPRM1 (opioid receptor mu 1)
- PDE4DIP (phosphodiesterase 4D interacting protein)
- PDLIM4 (PDZ and LIM domain 4)
- PLIN3 (perilipin 3)
- PLSCR2 (phospholipid scramblase 2)
- POLR1HASP (POLR1H antisense, pseudogene)
- PPFIBP2 (PPFIB scaffold protein 2)
- PPIA (peptidylprolyl isomerase A)
- PRDM5 (PR/SET domain 5)
- PTPN22 (protein tyrosine phosphatase non-receptor type 22)
- RFC5 (replication factor C subunit 5)
- SLC29A1 (solute carrier family 29 member 1 (Augustine blood group))
- TALDO1 (transaldolase 1)
- TANC2 (tetratricopeptide repeat, ankyrin repeat and coiled-coil containing 2)
- TM9SF2 (transmembrane 9 superfamily member 2)
- XPNPEP2 (X-prolyl aminopeptidase 2)
- ZNF839 (zinc finger protein 839)
- ZNF84 (zinc finger protein 84)
- ZNF93 (zinc finger protein 93)
- ZNHIT1 (zinc finger HIT-type containing 1)
- ZNRF4 (zinc and ring finger 4)
- ZP2 (zona pellucida glycoprotein 2)
- ZPBP (zona pellucida binding protein)
- ZRSR2 (zinc finger CCCH-type, RNA binding motif and serine/arginine rich 2)
- ZZEF1 (zinc finger ZZ-type and EF-hand domain containing 1)
- ZZZ3 (zinc finger ZZ-type containing 3)

Down-regulated or lower (19):
- ASPH (aspartate beta-hydroxylase)
- FAM120A (family with sequence similarity 120 member A)
- AKR1C1 (aldo-keto reductase family 1 member C1)
- IGF2BP2 (insulin like growth factor 2 mRNA binding protein 2)
- TLE1 (TLE family member 1, transcriptional corepressor)
- ATXN7L1 (ataxin 7 like 1)
- COL8A1 (collagen type VIII alpha 1 chain)
- GOLPH3L (golgi phosphoprotein 3 like)
- BNC2 (basonuclin zinc finger protein 2)
- H3C12 (H3 clustered histone 12)
- ASIC3 (acid sensing ion channel subunit 3)
- ADM (adrenomedullin)
- ADCY2 (adenylate cyclase 2)
- AOX1 (aldehyde oxidase 1)
- BBX (BBX high mobility group box domain containing)
- HHEX (hematopoietically expressed homeobox)
- CRHR2 (corticotropin releasing hormone receptor 2)
- ZSWIM1 (zinc finger SWIM-type containing 1)
- ZSCAN5A (zinc finger and SCAN domain containing 5A)
